RTL8C
Homo sapiens, CM4AI KOLF21J CRISPRi Gene Perturbation Atlas, Harmonizome

Up-regulated genes (214):
ABCG8 ABHD1 ABO ADAM29 AGAP2 AGBL4 AGTR1 AGXT2 AKAP7 ALX4 ANG APOBEC3H ARHGAP15 ARL8A ARMH2 ARR3 ART1 ASB10 ASB15 ATAT1 ATP5MC2 AWAT2 B3GNT8 B4GALNT1 BNIP3
BSX BTBD19 C1orf87 C2orf66 C3orf80 C8orf89 CAPSL CARD18 CATSPER1 CCN5 CD34 CDH5 CDK17 CDK4 CDPF1 CFP CH25H CHRD CHRNA6 CIMIP7 CNTNAP1 CNTNAP4 COL11A2 COLGALT2 COPZ2
COQ3 CRX CSAG1 CSRP3 CYBB CYP2C19 CYP2E1 CYS1 DAW1 DCTN2 DNASE1L2 DOK7 DRC1 DRICH1 DYNAP EGFLAM EIF3K ELFN2 EPGN EPHX4 ERVV-1 ERVW-1 F2RL2 F7 FABP4
FAM90A11 FGD2 FGL1 FGL2 FZD1 GCM2 GIPC3 GJA5 GLDC GLOD5 GNG13 GOLGA7B GPBP1L1 GPR21 GPR83 GPT GRAP2 GRIA2 GRM2 GRXCR2 GSDMC H1-1 H2BC8 H3C13 HK3
HORMAD1 HSPE1 IBSP ITGAL IVD JAGN1 KASH5 KATNBL1 KL KLK15 KNG1 LEP LGALS7B LHFPL7 LITAFD LOC124905976 LRRC10B LRRC3 LRRC55 LRRD1 LRTM3 LTB4R2 MAGEA12 MBOAT1 MCRIP2
MGP MOBP MS4A4E MSX1 MYOM3 NLRC4 NOP58 NYAP2 OR2AG1 OR52P1 OR56B2 PARP10 PATJ PAX6 PCDHA11 PCDHA2 PCDHA6 PDE10A PECAM1 PGAP1 PIWIL1 PLA2G2C PLAAT4 PLET1 PNLDC1
PPAT PPEF2 PRH2 PTGER3 RAB6C RBM20 RIOX1 RNF183 RNF224 RPA4 RS1 RSPO3 RTN4RL1 SCGB3A1 SCN10A SCNN1D SETD3 SH3BGRL3 SIGLEC14 SIX3 SLC22A2 SLC39A5 SLC41A1 SLC51B SLC9B2
SPACDR SPNS3 STOM STRC TACR2 TAS2R50 TBC1D3B TBX4 TCEA3 TCF25 TDRD6 TDRD9 TEX101 TFAP2A TG THNSL1 TM4SF19 TMED6 TMPRSS15 TRAPPC6A TRIM38 TRIM7 TSPAN13 TSPAN16 TTC22
TXLNB UBAP2L UBE2NL UCN UMODL1 UNC13C USP2 WNT4 XCL1 XRCC5 ZFX ZNF184 ZPLD1 ZSWIM4
